Gene list: Jak2 activemutant mouse GSE44961 sample 1949
Species: Mus musculus
Database: Enrichr library Gene Perturbations from GEO
Study: GSE44961
Set type: genes differentially expressed after knockdown, knockout, mutation or overexpression of the named gene
Resource: http://www.ncbi.nlm.nih.gov/geo/

Up-regulated or higher (305):
Abcb4, Abhd17a, Acsl5, Acss1, Adsl, Ahsp, Akr1a1, Alad, Aldoa, Alyref, Apeh, Apex1, Aprt, Aqp1, Aqp9, Arap3, Ass1, Atp1b3, Atp5f1a, Atp5f1b, Atp5if1, Atp5mc1, Atp5mc3, Atp5mf, Bag1,
BC037034, Bccip, Bex3, Blvrb, Bop1, Brix1, Bzw1, C1qbp, Calm2, Cbfb, Ccdc86, Ccnb1, Cct3, Cct4, Cct6a, Cct8, Cdca7, Cdk2ap1, Cdv3, Cenpa, Cers2, Ces2g, Chchd1, Chchd10, Col5a1,
Cops3, Cops6, Cox5a, Cox5b, Cox8a, Cyc1, Dbi, Dctpp1, Ddx1, Ddx18, Ddx27, Ddx39b, Dap3, Dmac1, Dpy30, Dtnbp1, Dynll1, Eef1g, Eif3d, Eif3g, Eif3i, Eif3l, Eif4a1, Eif4a3, Eif5a,
Eif6, Elavl1, Emg1, Emilin2, Eno1, Entpd4, Esyt1, Exosc7, Exosc8, Fam162a, Farsb, Fbl, Fdps, Fkbp4, Fth1, Gapdh, Gar1, Gars1, Gdf3, Get4, Gfus, Glrx5, Gm10052, Gm6548, Got2,
Gspt1, Gtf3a, Gtpbp4, H2-Q8, H2-T5, H2ac15, H2az1, Hat1, Haus1, Hdgf, Hdgfl2, HIST1H2AP, Hmgn1, Hnrnpab, Hnrnpc, Hsp90ab1, Hspa8, Hspa9, Hspd1, Hspe1, Idh3b, Immt, Impdh2, Jpt1, Kars1,
Kcnab2, Klf1, Ldha, Lgals1, Lgals9, Lsm7, Lyar, Mbnl1, Mcm5, Mcm6, Mdh2, Mif, Mns1, Mogs, Morf4l2, Mrpl12, Mrpl20, Mrpl28, Mrpl38, Mrps12, Mrps24, Mrps7, Mt1, Mtch1, Mthfd1,
Naa10, Nap1l4, Ndufa10, Ndufa9, Ndufb6, Ndufb8, Ndufs6, Ndufv1, Ndufv2, Nifk, Nme1, Nmt1, Nop10, Nop56, Nop58, Npm1, Npm3, Npm3-ps1, Nubp1, Nucb1, Nudc, Nudt5, Nup62, Nup85, Nup93,
Oat, Oaz1, Odc1, Oxct1, Pa2g4, Pabpc1, Pabpn1, Park7, Pcbp1, Pcbp2, Pgls, Pgp, Phb2, Phf5a, Pno1, Pomp, Ppa1, Ppid, Ppp1ca, Ppp2ca, Prdx2, Prdx4, Prelid1, Prelid3b, Prmt1,
Prpf19, Prps1, Psat1, Psma2, Psma3, Psma5, Psma7, Psmb3, Psmb4, Psmb6, Psmc1, Psmc2, Psmc3, Psmc5, Psmd13, Psmd14, Psmd4, Ptpn7, Puf60, Pycr2, Rabggtb, Raly, Ranbp1, Rangap1, Rnpep,
Rnps1, Rpa1, Rpl10, Rpl28, Rpl29, Rpl3, Rpl35, Rpl9, Rplp1, Rpn2, Rps17, Rps19, Rps2, Rps26, Rps27l, Rps3, Rps4x, Rps8, Rsl1d1, Rtraf, Ruvbl2, Sec11a, Sec13, Selenoh, Serbp1,
Sf3a3, Sf3b2, Sfxn1, Siva1, Slc25a3, Slc25a5, Slc38a5, Slc7a5, Snrpb, Snrpd1, Snrpd2, Snrpd3, Socs2, Sod2, Sppl2b, Srm, Srpk1, Srsf5, Stip1, Strap, Suclg1, Sumo2, Svbp, Taf10, Taldo1,
Tcp1, Tfrc, Timm8a1, Tmem109, Tmem147, Tmem14c, Tmem9, Trap1, Trib2, Trim28, Tuba1a, Tuba1b, Tubb4b, Tubb5, Tufm, Tyms-ps, Ubb, Ubc, Ugcg, Uqcc2, Uqcr10, Uqcr11, Uqcrc1, Uqcrc2, Urod,
Vamp5, Vcp, Vim, Xlr4a, Ydjc

Down-regulated or lower (295):
Psmb8 Stk4 Lmo4 Rnaset2b S100a11 Rpl35a Lamtor4 Vwf Cd52 Rpl5 Rpl36al Rpl36a Gp9 Zbtb2 Psmb9 Pdcd4 Rps13 Arhgap45 H2ac7 Klhl6 H3c4 Dusp2 Fmc1 Tmbim4 Krtcap2 Fos
Ctse Nrgn Rps3a1 Cd9 Myh9 Vps28 Zfp362 F2r Cd74 Rap1b Bri3 Itm2b H2-DMb1 Cdc42ep3 Ptpn18 Ywhaz Rps27 Iqgap2 Gp5 Eif3f Zxda Lst1 Slc2a3 Smim14 Eif4a2
H2ac20 Rab27a Pdzk1ip1 Tbca Sun2 Rfc2 Klf6 Casp2 Tgm2 Rpl37a Adgrl4 H3f5 Aftph Sdhaf4 Tbxas1 Zfpm1 Zfp36 Prkacb Clec2d Cela1 Myl6 H2ac22 Tmem205 Tsc22d3 H3c14
Myl12b Fau Ifitm3 Plcg2 Atp2a3 Antkmt H2bc7 H2-DMa H1f2 Sprr2a1 Srgn Cavin2 Selp Tuba8 Rpl27 Rnu6 H2-T23 H2bc9 H2-Aa Emp3 Rpl22l1 Wwc2 Dazap2 Aldh2 Zfp36l1
Slc38a2 Hyi Irf2 Fcer1g Ndufa6 Irgm2 Selenok Spop Rps21 Edf1 Cox6c Sirt3 Tmem256 Scamp1 Eif3k Slc35d3 Erich5 H2bc14 Pdlim1 Smad4 Gmfg Ly6a Esam Cox14 Tap2
Lamp2 Zeb2 Tspan32 Cox4i1 Grcc10 H2bc15 Plek Dusp1 Ifi27 Tmem40 Pf4 Ccnd2 Vezf1 Cmtm7 Lyz2 Ssr4 Gadd45g Tmsb4x Trim8 Igtp Ndufa2 Fcer1a Prcp H3f3b Tmsb10
Hp1bp3 Insl6 Rps10 Rps5 Grina Rps25 Supt4b Psenen Psmb10 Arhgdib Meis1 Lyz1 Cxcr4 Nisch Iqgap1 Pigp Vamp8 Rhob H2-Ab1 Ier3 Tcf4 Rpl23 Rps7 3110009E18Rik Laptm4a
Il12a Rgs10 Ifngr2 Ddx3x Tmem50a Nupr1 Gvin1 Cmc1 Mzb1 Rhbdl2 Prkd2 Rpl38 Samd9l B2m Wbp2 Vkorc1 Sh3bgrl3 Zyx Gng5 Ptma Chchd7 Pttg1ip Hint2 Stat3 Gpr171
Rabac1 Cst3 Prf1 Ifitm2 Muc13 H2ac10 Tomm7 Atp5mj Arl6ip1 Ypel3 Actb H2ac11 Rbp1 Hmgn2 Rpp21 Eef1b2 Mef2c Tmbim6 Rps6ka1 Ppbp Ubb-ps H2bc11 Vcl Ffar2 Mpl
Herpud1 Rps9 Nfe2 Prtn3 H2-Eb1 Cd93 Hmgn3 Gp1bb Celf2 Tax1bp1 Slc18a2 Wbp1l Rps15 Itga2b Atox1 Gata2 Hcst Ndufa3 Rpl34 Prr13 Lat Rab32 Klk8 S100a13 Junb
Ndn Atp6v1f Scamp2 Ptpre Rpl23a Aip Gnai2 Mfng H2ac21 Ndufa13 Dpm3 Tmem176b Txnip Ccl4 Alox5ap Sod1 Sem1 Ndrg1 Rps20 Ubl5 Grk2 Ndufa7 Rpl7a Pla2g15 Fxyd5
Uba7 Ifi47 Rpl19 Treml1 Rpl24 Tspan14 Smim11 Uqcrb Cd81 Laptm5 Rps12 H3c13 Rgs1 Rpl39 Elf1 Nkg7 Lmo2 Maf1 Paip2
